Set: 10-methoxyharmalan-6355
Species: Homo sapiens
Database: Harmonizome dataset CMAP Signatures of Differentially Expressed Genes for Small Molecules
Set type: small molecule perturbation
Association: gene-small molecule associations by differential expression of gene following small molecule perturbation
Measurement: gene expression by microarray

Increased expression (100):
B3GALT4 ZNF428 CROCC NOD1 ZNF205 PDLIM7 ETV5 CALM1 H1-3 IFI44 IL1RAPL2 CD33 KIF1A LDB1 EML2 EXD3 SLC7A8 SIDT2 SIRT6 ZNF500 BTD CCP110 SCIN PCNX2 E2F4
XIAP CIB2 LAMC2 FBXO11 ZBTB7A RNF121 ELSPBP1 DENND3 TAP2 CYP2D6 GAL3ST4 RARG STBD1 AKAP13 CLN6 HCFC1R1 ST3GAL5 NUMA1 THOP1 CPLANE1 CEP350 NAB2 SUN1 CA5BP1 SIX1
ROR1 COL11A2 PTCH1 LINS1 LMNB1 SH2D1A DTNA SEC23IP XRCC3 ATP6V0A2 MYL4 CYTH1 SAYSD1 IKBKE SNX1 ADH1B TTC38 PRLH SAPCD1 SIVA1 RWDD2A MLH3 STK16 SLC25A30 UNC119
C9orf40 MYB MINK1 MUC3A SPAM1 UBOX5 ARID1A SCN11A ERCC5 ZNF710 SARM1 LSM14B SLC24A1 MANBA EMP1 SULT1A2 INO80B LRP2 CTNND2 CACNA1G NR4A1 RRP12 LGALS8 KMT5A ATP9A

Decreased expression (98):
GTF3C4, LRRC37A3, TERF2IP, S100A3, BCOR, MAP3K2, SLC8B1, HSPA2, ACADS, KDM5C, CHPF, PLA2G15, BTF3P12, SLC12A9, NR1H2, TRIM21, TOP6BL, ABHD8, FSD1, PGAP6, ZNF654, SLC4A2, CYP27B1, TRAF6, PRRG4,
FCGRT, ZNF652, ARHGEF5, NDUFAF7, CXCL2, CLEC2B, OR7E156P, ELP6, PTPN9, TSC22D4, SDC3, RABL6, SCGB2A2, FBXW12, USP19, MRPL41, PLD3, LSR, FSTL3, HDAC7, GNG4, KRT75, PDE12, NBEAL2, CDH3,
VPS35L, ZNF137P, JUNB, DDN, TSKU, CPSF7, SH3GLB2, DCLRE1A, GINS4, MAP7D1, MOXD1, JHY, SCML2, MBTD1, ATP8B1, PADI1, TAOK1, LRRK1, FAM186A, RANBP17, HIRA, IFT54, ADAMTS5, ZFP36, FAM50B,
NDRG4, FAM53B, SLC25A40, PC, BNC1, UBQLN4, ANKZF1, SDF2, JADE3, EGF, EVPL, ERN2, ABCA3, MATN3, FUZ, HOXA4, TLN1, GUSBP3, CHMP6, CEP97, PPM1G, COPG1, TWSG1
